# GSE77795_2_v_3_pparg_mouse

Organism: Mus musculus (genes given as human orthologs)
Source: Harmonizome dataset RummaGEO Gene Perturbation Signatures
Set type: gene perturbation
Association: gene-gene perturbation associations by differential expression of genes across RNA-seq samples from NCBI GEO
Measurement: gene expression by RNA-seq

control paired end replicate heart vs ppargc1a paired end overexpression replicate heart (RummaGEO, )

Decreased expression (12):
TMEM82 TFPI SNRPA LAD1 EMILIN2 ADRA1D ASB11 TSC22D1 ARMH4 PDZRN3 IRF2BP2 RGS2

Study: GSE77795
Link: https://rummageo.com/term-search?q=GSE77795
